Gene list: CPC014 A549 6H-s1042-10.0
Species: Homo sapiens
Database: Enrichr library LINCS L1000 Chem Pert
Set type: genes differentially expressed after treatment with a drug or compound
Resource: https://clue.io/

Up-regulated or higher (64):
ABL1 ACTL7A ADGRE5 AK2 ANXA11 AOAH APOC1 ARHGAP12 ARHGAP28 ASMT ATN1 ATP6V0E1 ATXN10 ATXN7L1 BATF BIRC2 C11orf71 C2CD2L CA12 CBFA2T2 CDC14A CFAP45 CHRDL1 CIZ1 CLASP2
CLCN7 CLEC16A CLTA CNOT6 CRIPT DBI DNAJC6 DYRK1B EAF2 ELP4 EP400 ERG28 FEN1 FN1 FRS2 GFAP GNB5 GTF2H3 GYS1 GZMH HAVCR1 LPCAT4 MBNL2 MGRN1 NAXD
NOTCH1 NPRL3 NTRK2 PIGF PIK3R3 PRCP PTGDR PTK2B PWP1 RAB11FIP2 SLC1A4 SNCA TRIM13 UBE3C

Down-regulated or lower (40):
- SSTR3 (somatostatin receptor 3)
- ABCD3 (ATP binding cassette subfamily D member 3)
- SLC29A1 (solute carrier family 29 member 1 (Augustine blood group))
- ABCE1 (ATP binding cassette subfamily E member 1)
- DYNC1LI2 (dynein cytoplasmic 1 light intermediate chain 2)
- FAM149B1 (family with sequence similarity 149 member B1)
- XBP1 (X-box binding protein 1)
- NFKBIE (NFKB inhibitor epsilon)
- SH3BP5 (SH3 domain binding protein 5)
- MYO1F (myosin IF)
- ACSBG1 (acyl-CoA synthetase bubblegum family member 1)
- NRIP3 (nuclear receptor interacting protein 3)
- HLTF (helicase like transcription factor)
- CCNF (cyclin F)
- CD68 (CD68 molecule)
- GDI2 (GDP dissociation inhibitor 2)
- AURKA (aurora kinase A)
- SNTB2 (syntrophin beta 2)
- CHD7 (chromodomain helicase DNA binding protein 7)
- TAFAZZIN (tafazzin, phospholipid-lysophospholipid transacylase)
- OGT (O-linked N-acetylglucosamine (GlcNAc) transferase)
- COPZ1 (coat protein complex I subunit zeta 1)
- IGHM (immunoglobulin heavy constant mu)
- SMYD3 (SET and MYND domain containing 3)
- ATP6V1D (ATPase H+ transporting V1 subunit D)
- ALAD (aminolevulinate dehydratase)
- PPP1R13L (protein phosphatase 1 regulatory subunit 13 like)
- HMBS (hydroxymethylbilane synthase)
- EN2 (engrailed homeobox 2)
- OR7C1 (olfactory receptor family 7 subfamily C member 1)
- SLC22A1 (solute carrier family 22 member 1)
- RFPL2 (ret finger protein like 2)
- RNASEH2A (ribonuclease H2 subunit A)
- PLXNA1 (plexin A1)
- ACSL5 (acyl-CoA synthetase long chain family member 5)
- HLF (HLF transcription factor, PAR bZIP family member)
- RFX1 (regulatory factor X1)
- AGPAT4 (1-acylglycerol-3-phosphate O-acyltransferase 4)
- PLP1 (proteolipid protein 1)
- PLSCR2 (phospholipid scramblase 2)
